Gene set: Erdafitinib _H4
Species: Homo sapiens
Database: Harmonizome dataset Tahoe Therapeutics Tahoe 100M Perturbation Atlas
Description: Erdafitinib perturbation in H4 cell line (Tahoe Therapeutics)
Set type: drug perturbation
Association: gene-drug perturbation associations by differential expression of gene following drug perturbation
Measurement: gene expression by RNA-seq

Increased expression (100):
COL6A3, LDHA, HSP90AB1, ASPH, ENO1, MKI67, HNRNPA2B1, TOP2A, CD44, HSP90B1, HNRNPA1, PLOD2, CANX, CENPF, MYH9, AKAP12, CALR, HSP90AA1, KYNU, DST, SLC7A11, NPM1, ANLN, DCBLD2, SMAD3,
PGK1, ANKRD11, YWHAE, HNRNPU, EEF2, TXNRD1, NFE2L1, PDIA6, APP, SQSTM1, CD55, EIF4G2, MAP1B, B2M, KTN1, SFTPA2, SET, SMC4, IL6ST, HSPA8, CXCL8, VCL, ERRFI1, HUWE1, STC1,
YBX1, NAV2, RPL23, PTK2, TPI1, SPTBN1, PRKDC, ATP13A3, TPM3, ACTN4, NAMPT, NIBAN2, RPL7, ASPM, YWHAZ, HSPD1, PDLIM5, SRRM2, BNIP3, NAP1L1, LAMC1, PCBP2, EIF4G1, ITGA2, PPP1R15A,
BAZ1B, GPC6, PRELID2, DNAJC5, PKM, NDRG1, EEF1A1, ELL2, RPL3, GLIS3, TPR, WWOX, WWTR1, STAT1, CSDE1, ANKRD17, SERBP1, DOCK1, MGAT5, TUBB4B, HIPK2, SCRN1, WBP11, PDIA3, ITGB1

Decreased expression (100):
- GAPDH (glyceraldehyde-3-phosphate dehydrogenase)
- IGFBP3 (insulin like growth factor binding protein 3)
- NALF1 (NALCN channel auxiliary factor 1)
- TMSB10 (thymosin beta 10)
- FN1 (fibronectin 1)
- MT2A (metallothionein 2A)
- FTL (ferritin light chain)
- SEMA5A (semaphorin 5A)
- HSPA5 (heat shock protein family A (Hsp70) member 5)
- IGFBP5 (insulin like growth factor binding protein 5)
- HLA-B (major histocompatibility complex, class I, B)
- P4HB (prolyl 4-hydroxylase subunit beta)
- EGFR (epidermal growth factor receptor)
- TGFBI (transforming growth factor beta induced)
- RPL28 (ribosomal protein L28)
- VIM (vimentin)
- DTNA (dystrobrevin alpha)
- CLMP (CXADR like cell adhesion molecule)
- MT1X (metallothionein 1X)
- SERPINE1 (serpin family E member 1)
- TIMP1 (TIMP metallopeptidase inhibitor 1)
- POTEF (POTE ankyrin domain family member F)
- RPS6 (ribosomal protein S6)
- PDE4D (phosphodiesterase 4D)
- HILPDA (hypoxia inducible lipid droplet associated)
- RBMS3 (RNA binding motif single stranded interacting protein 3)
- MMP12 (matrix metallopeptidase 12)
- TPT1 (tumor protein, translationally-controlled 1)
- RPS23 (ribosomal protein S23)
- TENM3 (teneurin transmembrane protein 3)
- ENO2 (enolase 2)
- GRB10 (growth factor receptor bound protein 10)
- ADAMTS6 (ADAM metallopeptidase with thrombospondin type 1 motif 6)
- PTCHD4 (patched domain containing 4)
- HIP1 (huntingtin interacting protein 1)
- SDK1 (sidekick cell adhesion molecule 1)
- RPS24 (ribosomal protein S24)
- NAALADL2 (N-acetylated alpha-linked acidic dipeptidase like 2)
- SEC61G (SEC61 translocon subunit gamma)
- CHCHD2 (coiled-coil-helix-coiled-coil-helix domain containing 2)
- HDAC9 (histone deacetylase 9)
- NAV1 (neuron navigator 1)
- COPB1 (coat protein complex I subunit beta 1)
- NAV3 (neuron navigator 3)
- EMP1 (epithelial membrane protein 1)
- ANTXR2 (ANTXR cell adhesion molecule 2)
- SEC31A (SEC31 homolog A, COPII component)
- COPA (coat protein complex I subunit alpha)
- CALD1 (caldesmon 1)
- KCNMA1 (potassium calcium-activated channel subfamily M alpha 1)
- VEGFA (vascular endothelial growth factor A)
- MON2 (MON2 regulator of endosome-to-Golgi trafficking)
- APBB2 (amyloid beta precursor protein binding family B member 2)
- ZBTB20 (zinc finger and BTB domain containing 20)
- SLC41A2 (solute carrier family 41 member 2)
- CFAP96 (cilia and flagella associated protein 96)
- SEC24D (SEC24 homolog D, COPII component)
- CCND1 (cyclin D1)
- WSB1 (WD repeat and SOCS box containing 1)
- PXDN (peroxidasin)
- MYADM (myeloid associated differentiation marker)
- MAP1LC3B (microtubule associated protein 1 light chain 3 beta)
- NABP1 (nucleic acid binding protein 1)
- NBEAL1 (neurobeachin like 1)
- RPLP1 (ribosomal protein lateral stalk subunit P1)
- OXR1 (oxidation resistance 1)
- S100A6 (S100 calcium binding protein A6)
- TTC3 (tetratricopeptide repeat domain 3)
- CCNI (cyclin I)
- WDR45B (WD repeat domain 45B)
- RPS5 (ribosomal protein S5)
- FBXO34 (F-box protein 34)
- RPS13 (ribosomal protein S13)
- RPL37A (ribosomal protein L37a)
- TENT5A (terminal nucleotidyltransferase 5A)
- TMEM263 (transmembrane protein 263)
- RPL27A (ribosomal protein L27a)
- RAB1A (RAB1A, member RAS oncogene family)
- PLAGL1 (PLAG1 like zinc finger 1)
- GPR173 (G protein-coupled receptor 173)
- GNAS (GNAS complex locus)
- SPARC (secreted protein acidic and cysteine rich)
- RPLP2 (ribosomal protein lateral stalk subunit P2)
- ZCCHC7 (zinc finger CCHC-type containing 7)
- TPM4 (tropomyosin 4)
- FANK1 (fibronectin type III and ankyrin repeat domains 1)
- ZMYND8 (zinc finger MYND-type containing 8)
- PPIB (peptidylprolyl isomerase B)
- ASTN2 (astrotactin 2)
- PCNX4 (pecanex 4)
- AP3B1 (adaptor related protein complex 3 subunit beta 1)
- SRGAP1 (SLIT-ROBO Rho GTPase activating protein 1)
- TTYH3 (tweety family member 3)
- PFKFB4 (6-phosphofructo-2-kinase/fructose-2,6-biphosphatase 4)
- CDK6 (cyclin dependent kinase 6)
- PLOD1 (procollagen-lysine,2-oxoglutarate 5-dioxygenase 1)
- UBE2E2 (ubiquitin conjugating enzyme E2 E2)
- LMAN1 (lectin, mannose binding 1)
- VDAC1 (voltage dependent anion channel 1)
- DHRSX (dehydrogenase/reductase X-linked)
